Organism: Mus musculus
Source: Enrichr library RummaGEO DrugPerturbations 2025
Set type: genes differentially expressed after treatment with a drug or compound
Resource: https://rummageo.com/

Up-regulated or higher (578):
Nipsnap1, Vps53, Itih1, Ipmk, Lgals9, Sec16a, Iars2, Gpld1, Lap3, Nmt1, Psme4, Shmt2, Prorp, Use1, Ctsa, Cpsf2, Rpl19, Tm9sf2, Fen1, Ufsp1, Hgd, Aamp, Hoga1, Cnn3, Tm4sf4,
Cct5, Pgk1, Pygl, Rack1, Tdo2, Cyb5a, Bap1, Tgfbrap1, Pa2g4, Psmb7, Apoc1, Vcp, Mrpl28, Hsd17b4, Nsun2, Mcm7, Supv3l1, Cpb2, Azgp1, Cp, Smc1a, Habp2, Acaa2, Gdi2, Cfi,
Hrg, fh, Tmem183a, Ube2m, Pnpo, Sra1, Smu1, Lgr4, Eif2b5, RNF113A, Hebp1, Atp5mf, Ctsd, Mgam, Idh3b, Crkl, Drg2, Bcap31, Psmd4, Aldh7a1, Glud1, Abcb11, Gjb1, Clu, Sdha,
Hsd17b12, Nkg7, Emp3, Aco2, Tecr, Spcs1, F12, Lamp1, Hmgcl, Parp9, Cyp2e1, Ndufc2, Htatip2, Apeh, Ik, Nop2, Elof1, Cap1, Tatdn2, Kyat3, Cnot1, Hras, Tuba1b, Rpn2, Mogat1,
Ap3b1, Zfr, Serpina10, Slc39a7, Saraf, Cox5b, Rmdn2, Tm6sf2, Twf1, Agxt, Chchd10, Ndufa3, Ctnnb1, Ppa1, Slc67a1, Usp8, Proc, Copz1, Psmd6, Calm1, Epc2, Tmem59, Sgpp2, Abcc3, Cog4,
Nit1, Cox7c, Enpp5, Agmat, Snrpe, Prdx5, Atp5f1c, Pdzk1, Cndp2, Prpf6, Tubb4b, Btf3, Hnrnpk, Cfh, Ddx1, Tmem184c, Hspa4, Snap47, Nrbp1, Psmd2, Fbxo38, Trim28, Eif3d, Idh3g, Sf3b3,
Slu7, Stk4, Psmb4, Iqgap2, Psma5, Ctsb, Sqor, Mia3, Pcdhga11, Serpind1, Msrb1, Commd3, Psma4, Sptan1, Amfr, Got2, Ndufs2, Gatb, Psma1, Ndufa10, Rps18, Igf2r, Ang, Acyp2, Trappc8,
Tmt1b, Rpl36al, Abcf1, Rpl7l1, Aen, Mapkapk2, Ak3, Ddb1, Polr2c, Elovl1, Ahctf1, Park7, Cops5, Dld, Abat, Ndufa9, Mdh1, Itgb1, Lst1, Fbxw8, Rpl15, Coxfa4, Apoh, Cox5a, F13b,
Cox7b, Pak1ip1, Abhd3, Cyc1, Acp1, Pdcd11, Gp5, Dnajc10, Cisd3, Eloa, Clybl, Psma3, Supt16, Agpat2, Rpl4, Ppia, Pemt, Rps6, Ripk1, Mthfd1, Nploc4, Gphn, Aldh1b1, Dus1l, Ppp2r1a,
Kmo, Txn1, Prdx1, Haao, Hnf4a, Pla1a, Cd302, Eif4g1, Surf4, Tcf20, Acsm1, Rarres2, Tspan6, Sardh, Psma6, Osbpl9, Guca1a, Pxmp2, Nnt, Ncoa4, Prdx3, Apom, Phb1, Mrpl36, Hpx,
Ambp, Hc, Uqcrfs1, Drap1, Vdac2, Nr1h3, Prelid1, Gorasp2, Dmgdh, Uqcrc1, Mrps18b, Rpl7a, Akr1a1, Ccs, Acadvl, Thnsl2, Erap1, Eif3i, Cyp4v3, Tmem223, Ahsa1, Ap3d1, Ndufb8, Ubqln1, Psme1,
Serpinf2, Ndufs5, Glyctk, Gls2, Poldip2, Rtcb, Eif4a3, Cul2, Slc27a5, Adam8, Itih2, Mbl2, Ybx1, Dctpp1, Sdhc, Hint1, Esrp2, C8g, Naa25, Etfa, Lcat, Anxa6, Steap4, Bsg, Senp6,
Cdc5l, Tsr1, Timm44, Cyp27a1, Gsdmd, Ppib, Ctsh, Plbd1, Agt, Fndc3b, Mrrf, Itih3, Uqcrb, Ipo5, Pecr, Cct3, Spg11, Zc3h15, Shoc2, Atp5pb, Tmem256, Sult1a1, Atp5pf, Cluh, B2m,
Hagh, Ubl4a, Dnaja3, Puf60, Cdkn3, Ide, Ndufb4, Uroc1, Psap, Slc6a13, Tufm, Plg, Hacl1, Rbm46, Ggcx, Fah, Tpi1, Gstk1, Rpl7, Uqcrc2, Dcaf11, Cops2, Adh4, Selenos, Rrp1,
Arl6ip4, Os9, Aldh2, Rpl9, Ech1, Kazald1, Spryd4, Edem1, Lonp1, Trappc10, Ap1b1, Serping1, Faf1, Rps2, Sptlc1, Chd4, Uggt1, Tcaim, Eif3l, Snx2, Lect2, Naprt, Parp1, Apmap, Srprb,
Aurkaip1, Atp9a, Foxred1, Prdx4, Ndrg2, Snrnp200, Rpl6, Aifm1, Vtn, Crybg1, Cth, Als2, Stoml2, Exoc3, Gpr151, Ltn1, Pgm1, Psmc1, F10, Pah, Copb2, Rae1, Clpx, Psma2, Bhmt2,
Cnpy2, Opa1, Kng1, Lmcd1, Atox1, Lrpprc, Iars1, Kif18b, Cfb, Apof, Tubb2a, Usp5, Psmb1, Myo1b, Gars1, ADH1C, Snd1, Aars1, Grpel1, Samm50, Smdt1, Ap2a2, P4hb, Srpra, Naa38,
S100a9, WASHC2C, Mta2, Ipo7, Ebp, Atp5f1a, Fam114a2, Prodh2, Psmd12, Ttc36, Twnk, Eif3g, Itih4, Psmb6, Depdc7, Cox6b1, Krt18, Ufc1, Raf1, Ctnna1, Bcar3, Dnaaf10, Arfgap2, Hspa9, Mrps7,
B9d1, Stt3b, Eif3a, Armcx6, Tcf25, Ddost, Mmut, Rps27a, Gpt, Itgb5, Ecpas, Fads1, Prdx2, Etf1, Micu2, Aadac, Psmd13, Rpl37a, Canx, Anp32a, Ccno, Jtb, Parl, Flii, Fam91a1,
Cox7a2, Aass, Gsr, Fnta, Rps4x, Pja1, B3galt4, Pitrm1, Nuggc, Thyn1, Nit2, Rpl10a, Sec61a1, Atp5me, Clta, Ufsp2, Alad, Atp5po, Cbs, Txnrd1, Ftsj3, Dars1, Atp5f1b, Nckap1, Ssrp1,
Tmem147, Hbs1l, Ldha, Fmn2, Ctsz, Acox2, Mycn, Mrps31, Asb4, Abca1, Nucleolin, Gcdh, Raly, Psmd1, Tex2, Vdac1, Tbrg1, Erbin, Bsdc1, Hdlbp, Txnrd2, Cryz, Cltc, Cttn, Ccng1,
Krt8, Sec13, Smpd2, Cers2, Pdxp, Hsd17b2, Rgn, Tinagl1, Cand1, Prkcsh, Phyh, Kif5b, Tm2d2, Lipc, Myl6, Oxnad1, Yipf1, Serpinf1, Rnase4, Nt5e, Gldc, Slc25a5, Aldh8a1, ZNF221, Gdap2,
Hpd, Selenof, Pnpt1, Copa, Hsd3b1, Esd, Ubr5, H1f5, Chmp2a, Man1b1, Rpl3, Wipi2, Asl, Eif4b, Psmc3, Adh5, Psmb2, Sdhb, Bphl, Uba1, Phb2, Aco1, Sack1d, Psmc4, Tyro3,
Maged1, Afm, Ppp4r3b

Down-regulated or lower (100):
Rsrp1, Tmem38b, Cenpc1, Mterf3, Ferry3, Xrcc3, Tbata, Pcsk2, Klhl31, Fubp1, Rbm4, Slc16a4, Mylk, Sorbs1, Luc7l2, A1cf, Cacna2d4, Ccl25, Ogt, Ackr4, Ddx17, Slc25a42, Prrx1, Hnf4g, Bmp2k,
Calb1, Coa4, Hykk, Hhat, Rimbp2, Ssh2, Ubash3a, Or52h1, Dkk2, Tmem245, Fchsd2, Enah, Tmem217b, Garnl3, Gemin8, Vamp2, Pbx1, Ap1s3, St8sia3, Cpa6, Nova1, Ctnnd2, Lars2, Gxylt2, Or51b4,
Rilpl2, Bicd1, Apcdd1, Rgr, Cox14, Nr6a1, Acad9, Fus, Zbtb26, Stox2, Zcchc7, Amn1, Dcbld2, Rorb, Ranbp3l, Ido2, Or10g6, Rnf152, Adh7, Zbtb45, Diaph2, Ccdc63, Lrrn3, Phf14, Fgd4,
Cfap251, Nipal2, Zbtb8os, Pak2, Flrt1, Bud23, Srsf11, Cacna1e, R3hdm1, Snap91, Pla2r1, Ppp1r9a, Pde6a, Myo7a, Ptpn22, Slc38a6, Tmcc1, Kcnc1, Lrp8, Npffr1, Jakmip2, Grk4, Phkg1, Zfp488, Nopchap1

Gene set: GSE62843,GSE64370 4 V 3 FURAN MOUSE
Study: GSE62843, GSE64370
